Compound: trihexyphenidyl
Species: Homo sapiens
Database: DSigDB
Evidence: expression signature from Connectivity Map microarrays

Up in HL60 cells (1):
APP

Down in MCF7 cells (1):
- PIP5K1A (phosphatidylinositol-4-phosphate 5-kinase type 1 alpha)

Up in MCF7 cells (8):
- ADK (adenosine kinase)
- ATF3 (activating transcription factor 3)
- CCNG2 (cyclin G2)
- EGR1 (early growth response 1)
- FOS (Fos proto-oncogene, AP-1 transcription factor subunit)
- MAFF (MAF bZIP transcription factor F)
- PMAIP1 (phorbol-12-myristate-13-acetate-induced protein 1)
- TNFAIP3 (TNF alpha induced protein 3)

Up in PC3 cells (26):
RSRP1, DNAJB9, CCZ1B, FICD, IL6, RNASE4, N4BP2L2, RUFY3, NGLY1, PTGS2, TRA2A, SERPINB2, EDEM3, MED6, CXCL6, SEC24D, GOLGA4, CFDP1, DDIT3, HERPUD1, SF1, DDIT4, SND1-IT1, HSPA5, ATP5F1C,
PCNX1
